Organism: Homo sapiens
Source: Harmonizome dataset NIBR DRUG-seq U2OS MoA Box Gene Expression Profiles
Set type: drug perturbation
Association: gene-drug perturbation associations by differential expression of gene following drug perturbation
Measurement: gene expression by RNA-seq

Increased expression (15):
- LGALS3BP (galectin 3 binding protein)
- URGCP-MRPS24 (URGCP-MRPS24 readthrough)
- ADGRA1 (adhesion G protein-coupled receptor A1)
- CD151 (CD151 molecule (Raph blood group))
- CCT3 (chaperonin containing TCP1 subunit 3)
- MYL6 (myosin light chain 6)
- SERTAD1 (SERTA domain containing 1)
- MAGED1 (MAGE family member D1)
- LSM7 (LSM7 homolog, U6 small nuclear RNA and mRNA degradation associated)
- ZMPSTE24 (zinc metallopeptidase STE24)
- CHRNB2 (cholinergic receptor nicotinic beta 2 subunit)
- LOC112694756 (uncharaterized LOC112694756)
- MCM5 (minichromosome maintenance complex component 5)
- THOC6 (THO complex subunit 6)
- HSP90AA1 (heat shock protein 90 alpha family class A member 1)

Decreased expression (1):
STAU2

Gene list: AB-01-UY50_0.1uM
Dose=0.1uM, 1-(4-Fluorophenyl)-4-(8-fluoro-1,3,4,5-tetrahydro-2h-pyrido[4,3-b]indol-2-yl)butan-1-one, ADRA1B antagonist;HTR1 modulator targeting ADRA1B, HTR1E, HTR1F (Novartis, 35836)
Link: https://pubchem.ncbi.nlm.nih.gov/compound/35836
